Organism: Homo sapiens
Source: Harmonizome dataset CMAP Signatures of Differentially Expressed Genes for Small Molecules
Set type: small molecule perturbation
Association: gene-small molecule associations by differential expression of gene following small molecule perturbation
Measurement: gene expression by microarray

Increased expression (100):
- LYL1 (LYL1 basic helix-loop-helix family member)
- BCR (BCR activator of RhoGEF and GTPase)
- CYLD (CYLD lysine 63 deubiquitinase)
- MACO1 (macoilin 1)
- LEFTY2 (left-right determination factor 2)
- MYOZ3 (myozenin 3)
- PTGFR (prostaglandin F receptor)
- PEX11A (peroxisomal biogenesis factor 11 alpha)
- VASH1 (vasohibin 1)
- SLC7A8 (solute carrier family 7 member 8)
- MUC3B (mucin 3B, cell surface associated)
- THBD (thrombomodulin)
- GOLGA2 (golgin A2)
- NTF3 (neurotrophin 3)
- MSL3 (MSL complex subunit 3)
- ZBTB43 (zinc finger and BTB domain containing 43)
- ERC1 (ELKS/RAB6-interacting/CAST family member 1)
- NAA80 (N-alpha-acetyltransferase 80, NatH catalytic subunit)
- NPR1 (natriuretic peptide receptor 1)
- ODAD2 (outer dynein arm docking complex subunit 2)
- ING1 (inhibitor of growth family member 1)
- LYPD3 (LY6/PLAUR domain containing 3)
- ZNF287 (zinc finger protein 287)
- SIKE1 (suppressor of IKBKE 1)
- MRTFA (myocardin related transcription factor A)
- HOXB5 (homeobox B5)
- FAS (Fas cell surface death receptor)
- FLJ22184
- RNFT2 (ring finger protein, transmembrane 2)
- ZBTB22 (zinc finger and BTB domain containing 22)
- BATF3 (basic leucine zipper ATF-like transcription factor 3)
- NEBL (nebulette)
- ADGRE2 (adhesion G protein-coupled receptor E2)
- COBL (cordon-bleu WH2 repeat protein)
- SLC48A1 (solute carrier family 48 member 1)
- ARHGAP26 (Rho GTPase activating protein 26)
- STK17A (serine/threonine kinase 17a)
- CLN6 (CLN6 transmembrane ER protein)
- GRK2 (G protein-coupled receptor kinase 2)
- SUGCT (succinyl-CoA:glutarate-CoA transferase)
- SOCS6 (suppressor of cytokine signaling 6)
- ENG (endoglin)
- SLITRK5 (SLIT and NTRK like family member 5)
- CGA (glycoprotein hormones, alpha polypeptide)
- NF2 (NF2, moesin-ezrin-radixin like (MERLIN) tumor suppressor)
- OVOL2 (ovo like zinc finger 2)
- ALPK3 (alpha kinase 3)
- PCDHGA10 (protocadherin gamma subfamily A, 10)
- BTF3P11 (basic transcription factor 3 pseudogene 11)
- PPP1R7 (protein phosphatase 1 regulatory subunit 7)
- SVEP1 (sushi, von Willebrand factor type A, EGF and pentraxin domain containing 1)
- PARVA (parvin alpha)
- IQCE (IQ motif containing E)
- TMEM63A (transmembrane protein 63A)
- CSF1R (colony stimulating factor 1 receptor)
- PRPF18 (pre-mRNA processing factor 18)
- FGF1 (fibroblast growth factor 1)
- JUN (Jun proto-oncogene, AP-1 transcription factor subunit)
- LRRC40 (leucine rich repeat containing 40)
- TCF7L2 (transcription factor 7 like 2)
- KRT86 (keratin 86)
- KCTD14 (potassium channel tetramerization domain containing 14)
- LRRK1 (leucine rich repeat kinase 1)
- SH3BP2 (SH3 domain binding protein 2)
- PLCH1 (phospholipase C eta 1)
- SPRR1A (small proline rich protein 1A)
- RNF2 (ring finger protein 2)
- SND1-IT1 (SND1 intronic transcript 1)
- KCNN1 (potassium calcium-activated channel subfamily N member 1)
- SETD2 (SET domain containing 2, histone lysine methyltransferase)
- ADAMTSL3 (ADAMTS like 3)
- PCLO (piccolo presynaptic cytomatrix protein)
- APC (APC regulator of Wnt signaling pathway)
- PDLIM7 (PDZ and LIM domain 7)
- CORO2B (coronin 2B)
- MAGOH2P (mago homolog 2, pseudogene)
- KLRB1 (killer cell lectin like receptor B1)
- PDGFB (platelet derived growth factor subunit B)
- TGFBRAP1 (transforming growth factor beta receptor associated protein 1)
- SYNE3 (spectrin repeat containing nuclear envelope family member 3)
- PPP1R9A (protein phosphatase 1 regulatory subunit 9A)
- RPS6KB1 (ribosomal protein S6 kinase B1)
- NUP160 (nucleoporin 160)
- C1orf54 (chromosome 1 open reading frame 54)
- NOL12 (nucleolar protein 12)
- ZNF385D (zinc finger protein 385D)
- DEPDC5 (DEP domain containing 5, GATOR1 subcomplex subunit)
- TAF9B (TATA-box binding protein associated factor 9b)
- H2AC14 (H2A clustered histone 14)
- MRPL41 (mitochondrial ribosomal protein L41)
- ZNF747 (zinc finger protein 747)
- CCDC88A (coiled-coil and HOOK domain protein 88A)
- DGKE (diacylglycerol kinase epsilon)
- PRKAR2A (protein kinase cAMP-dependent type II regulatory subunit alpha)
- MTNAP1 (mitochondrial nucleoid associated protein 1)
- ATP7A (ATPase copper transporting alpha)
- LAT2 (linker for activation of T cells family member 2)
- ATXN7L3B (ataxin 7 like 3B)
- ALDH4A1 (aldehyde dehydrogenase 4 family member A1)
- MTUS1 (microtubule associated scaffold protein 1)

Decreased expression (96):
ABCA5, ACADSB, ACTR8, ADAM15, AEN, ALDH2, AMDHD2, ANXA2P3, AP1B1, AP1G2, APBB3, ATP7B, BNC1, C1orf105, CCDC85C, CDK3, CHMP6, CLCN5, CRADD, DEAF1, DECR2, DRC9, DTWD1, EGLN2, ETAA1,
F3, FANCC, FBXL15, FLCN, FOXJ2, GDAP2, GID4, GMIP, HIRA, HIVEP1, HMGB3P1, HSF2BP, INPP5K, INPPL1, IREB2, JAM3, JUNB, KDM5C, KIAA0513, KRI1, LIAS, LOC100127972, MACROD1, MAMLD1, MBTPS2,
METTL25B, MICALL2, MTERF1, MXD3, MYNN, NDRG4, NID2, NOD1, OCEL1, OSMR, PBLD, PITPNM1, PLCD1, PLD2, POLR1F, PPP4R3B, PRAME, PRKX, PTGES2, RASSF1, RIN1, RNF31, RPS6KA1, SCYL2, SLC20A2,
SLC25A10, SPEG, STAG3L4, STK16, SYNPO, TFAP4, TNRC6B, TNS2, TOPORS, TRAIP, TRMT2A, TSKU, TSPAN8, TWF2, VPS35L, XRCC1, ZNF107, ZNF250, ZNF254, ZNF34, ZSCAN26

Set: tranylcypromine-2101
